Molecular Atlas Adult Brain GSE147747 1
Mus musculus, Enrichr library RNAseq Automatic GEO Signatures Mouse

Study: GSE147747
Set type: genes differentially expressed between conditions of a GEO RNA-seq study

Up-regulated or higher (250):
Zfp687, Mul1, Lrp2bp, Rsl1, Siah1b, AI467606, Nod2, Pmaip1, Mad2l1bp, Cd79b, Ly6c1, Lpar2, Urb2, Gm44041, Ammecr1, Rps6kb2, Narf, Hes6, Lgals2, Hrct1, Gm20656, Gm5108, Tmem120b, Tnxb, Trmt2a,
Gm7565, Fam227b, Gm16056, Sim2, Ptprc, Il17rd, Sars2, Sfxn2, Slc25a45, Zfp747, Cluh, Gm11539, Phldb3, Dpy19l2, Dhx35, Slamf9, Cntn5, Cd8a, Apoa2, Atp13a5, Akr1e1, Klhdc4, Myl2, Tymp, Capn1,
Il13ra2, Sdsl, Dysf, Edar, Adam21, Gm8606, Rrad, Fgd3, Gm7091, Angel1, Rad52, Fam20a, Mis18bp1, Nbeal2, Gfus, Cts8, Gm12778, Lamtor2, Lyplal1, Higd1b, Mss51, Akr1d1, Gga1, Prr22, Zfp688,
B3galt4, 4930550C14Rik, Lrrc51, GM42688, Antkmt, Lrpprc, 1700030J22Rik, Gpr162, I830077J02Rik, Mcm5, Osbpl10, Icam1, Gtsf1, Dhx16, Mrm2, Lrrc61, Prl8a1, Nudt6, Gmfg, Gm15823, 1700056E22Rik, Gm6525, Gm13268, Tatdn1, Srl,
Zfp28, Bin3, Slco1a6, Rpl30-ps1, Gm11510, Gm10548, Ccdc38, Gpr84, Taf1c, Slc9a8, Dcdc2c, Polb, Umodl1, GM28285, Atg4d, 4933406P04Rik, Klc3, Map3k15, Tcf24, Bbs10, Gm14414, Phf5a, Gpr107, Gatb, Lamb3,
Fndc9, Xlr3b, Rad54b, Lrrfip2, Tmem115, Mlxip, Ttc41, Foxj2, 6820408C15Rik, Rttn, Akap5, Mvd, Nek2, Paip2b, Nutm1, Megf6, Lrrc57, Map4k1, Rpl32-ps1, Gm8444, Dnase1, Ddx31, Dhx34, Ilkap, Myadml2,
Gm17509, Tmem11, Prrt4, Nap1l4, Zfp551, Tti2, Rps6-ps1, Ube2s, Btla, Frmpd1, Zfp157, Fus, Lox, Mthfd1l, Polr3b, Pofut4, Rpl13a, Asxl3, Vkorc1, Slc38a5, Lrrc74b, Mettl24, Plxna3, Arl6ip5, Trim43a,
Gm44010, 2410024N13Rik, Farsa, Gm10154, Agmo, Noxo1, Rims4, Pnpla7, S100a8, Zfp639, Zfp954, Zfp775, Rpa2, Cdsn, Fads2, Mrpl46, Hmbs, Eif3d, Tmem71, Tmem63b, Ptpdc1, Grid2ip, Cd40, Tmem177, Rcn3,
Pigv, Fbxl21, Igdcc3, Htt, Lrrc17, Baz1b, Sash3, Crybg2, Stard9, Paqr5, Plekhn1, Tvp23a, Zfp747l1, Tmem182, Orc5, Sergef, Zgpat, Lrfn3, Prr11, Nat8, Bax, Plekha6, Psmb2, Rpl7-ps7, Trib3,
Ccdc166, Tnnc1, GM42742, Bloc1s2, Shroom1, Castor1, Kctd2, F2rl2, Gm7299, Arap3, Lgi4, Sla2, Rab8a, Clstn3, Ano7, Gm15443, Ppcdc, S1pr2, Zc2hc1c, Sco1, Liph, Pemt, Pglyrp1, Spata21, Riox2

Down-regulated or lower (250):
2310034G01Rik, 2510009E07Rik, A930011G23Rik, Abca17, Abcc1, Acat1, Accsl, Acot4, Ada, Adamtsl1, Adhfe1, Ahr, Alox5ap, Amd1, Angptl2, Ankrd11, Apobr, Aqp7, Arl11, Artn, Asb5, Atf2, Atf3, BC028528, BC085271,
Bcl2l12, Bglap3, Birc3, Bloc1s3, Bpifc, C1qtnf2, C1ra, Ccdc61, Ccdc77, Ccer2, Ccl5, Ccnyl1, Ccz1, Champ1, Chd1, Chml, Chrac1, Ciao2a, Cisd2, Clcn3, Cldn14, Clec9a, Cnga1, Cntrob, Cox16,
Cse1l, Cyp27a1, Dclre1b, Dennd2a, Dnah7a, Dnajc14, Drd5, Dynlt2b, Eci2, Edem2, Eif4g3, Epsti1, Espnl, Exoc2, Exoc5, Exoc6, Exosc1, Fam149a, Fancf, Fes, Fmo2, Foxf2, Frs2, Gabra1, Gal3st2c,
Gbp11, Gm10240, Gm10644, Gm11110, Gm13370, Gm13413, Gm14541, Gm15007, Gm16082, Gm27219, Gm3248, Gm3411, Gm37308, Gm44609, Gm4754, Gm4853, Gm5644, Gm5796, Gm5857, Gm6211, Gm6542, Gm6807, Gm8425, Gm8526, Gm8643,
Gm9767, Gmds, Gpr156, Gpr35, Hdx, Helb, Hes7, Hmcn1, Hs3st3b1, Hs3st6, Ifi44, Ifnlr1, Il6ra, Ipp, Iqank1, Isg20l2, Kin, Lao1, Lcp2, Lpcat2, Lpcat3, Ly86, Lypd2, Magix, Mansc4,
Mapkap1, Mkrn2os, Mmel1, Mmp11, Mroh7, Mtpap, Myh1, Myl1, Nadk, Nadsyn1, Nat1, Nat8f2, Ncapg, Nlgn1, Nln, Notch2, Noxred1, Nup107, Nup205, Nxpe4, Oplah, Pagr1a, Pcdhb15, Pdhx, Pdk4,
Phf13, Phf20l1, Pigx, Pla2g4a, Plin4, Plpp3, Plrg1, Plscr4, Pphln1, Ppm1a, Ppp1r3e, Prrg4, Prss35, Psmb8, Rab39a, Rad50, Rai1, Ramac, Ramacl, Rarres1, Rbsn, Rdh1, Rinl, Rita1, Rngtt,
Rpl15-ps5, Rpl18a-ps1, Rpl7-ps8, Rps29, Rps6-ps2, Rpusd4, Rsu1, Sall4, Sco2, Sct, Sema3b, Senp5, Sepsecs, Serpina3g, Setx, Sh3gl1, Sh3tc1, Slamf6, Slc10a7, Slc16a10, Slc26a6, Slc45a3, Slc5a12, Slc66a3, Slc9d1,
Smim11, Smyd4, Snap29, Snx24, Snx9, Socs2, Spata19, Spred2, St6galnac3, Syk, Synm, Tatdn3, Tbca, Tdp1, Tes, Tesk2, Tfb2m, Tgfb2, Thumpd2, Tipin, Tm7sf2, Tmc4, Tmed7, Tmem100, Tmem169,
Tmem202, Tmprss7, Trim13, Trim71, Trip13, Tzmp1, Uchl4, Ucp3, Uevld, Unkl, Usp42, Vit, Vsig8, Whamm, Xlr3a, Xxylt1, Zbtb39, Zcchc10, Zfp36l1, Zfp493, Zfp629, Zfp64, Zfp975, Zfyve1, Zranb2
